Bcl6 Confers Kras-Mutant Nsclcs GSE118645 1
Homo sapiens, Enrichr library RNAseq Automatic GEO Signatures Human

Study: GSE118645
Set type: genes differentially expressed between conditions of a GEO RNA-seq study

Up-regulated or higher (250):
TTPAL EFR3B TERF2IP RCOR1 EEF2K OGA MAP1LC3B ADI1 LYST APBB2 TRAM2 TOR1B INTS5 SGSH UNC5B MICALL2 MAP2 NGFR RIMS4 ZYG11B ADARB1 NEU3 H2BC6 SP4 H1-0
BRD2 SESN3 CYRIA ZNF18 SERPINI1 COG2 HTR7P1 BCL2L11 ATP1B2 STARD7 PKD1 ATP8A1 MYO9A PCDH19 ARHGEF26 ZCCHC24 H3C14 MYO1D WDR26 KHDRBS3 FGFR2 ZNF589 ACADSB DAAM1 GPR158
HBEGF TRIM37 EPB41L5 TENT5C ARID5A SPTLC2 PDE4DIP GDPD5 TBC1D20 LTA4H MAP1A MARCHF3 ZSWIM6 RAPGEFL1 DMTF1 FRMD6 SAV1 SPICE1 NXF1 MEPCE DCXR PNPLA2 KCTD21 SPAG9 SNX29
RIC1 STOX1 RTL10 KLHL29 MYCBP2 AC073551.1 OSBPL6 RETSAT MIA3 WDR47 INTS15 H3C15 SLC9A1 PLXNA3 DNAJC6 ANKRD50 ARSK LINC02693 H2AX PEG10 ATP11B ZSCAN32 KIF3A DNAJC1 MICAL3
DGCR2 TLN2 CALM1 NFYA SLFN5 UBL3 RPS6KA2 NDEL1 KDM1B C1orf226 BAIAP3 OR2B6 ATG2A ATP10D SNX30 ZC3H10 H4C14 CIRBP OGDH TARS3 EIF4A3 NEU1 FBXO31 TPRN MAPK8
TUBGCP4 TBC1D24 NEXMIF ACSL1 SIRT7 ITPR1 CTR9 RAB11FIP1 RGMB NOS1AP DGKQ NOSIP PODXL FAM220A OAT LINC03124 H3C10 STK3 TEX2 TIAM1 KIDINS220 SKI RBM14 H2AC11 GJA3
GLCE CLEC16A SPTAN1 F8A1 STIM2 PEAK1 TAX1BP3 KLHL7 FZD9 H2BC5 LUC7L HEATR5A EEFSEC SBNO1 UXS1 FCGR1A FAM120B ZBED6 PTPN13 SLC25A19 MXD1 OSTF1 MAP3K3 KLHL8 CDK5R1
PLAGL1 DNM3 NRIP3 RABIF HEXIM1 EIF4EBP2 CNNM4 PPP1R12C URB1 NHERF1 LRCH4 ABCC5 RBBP5 FNBP1 ALAD ZHX3 PNPLA8 HAP1 H2AC18 ZBTB11 ZKSCAN2 GBF1 KCNC3 SLC25A4 PPM1L
TM7SF2 FCGR1BP PPP1R13B RAB11FIP3 THRAP3 POLG EP400P1 DAGLB AFMID FAM222A TMEM50B VDR GDF11 GPRIN1 RANBP9 PELI1 USP45 H2BC21 GAREM1 FGF18 RSRP1 UBN1 TRIM28 NECTIN1 PAG1
FBXO33 KLHL12 ZXDC ERCC6 TUBB3 DGKE FARP2 DUSP14 TMEM131L POLR2A ATF5 KIAA0513 UBR3 CHCHD7 CCN1 PNMA1 H2BC20P SLC6A8 GCH1 PPM1E TXNRD1 CHMP1B SLC16A1 TRIM36 NPIPA1

Down-regulated or lower (250):
GAREM2, TM4SF19, HIPK2, LPAR1, CDK5RAP2, ARMCX4, PCED1B, PADI1, MED24, SYNC, RAB29, ZBTB38, PDE1C, BRSK1, HNF4A, RBPMS, DNAJC7, DKK1, CWC22, NSD1, C1QTNF6, TMEM144, GTF2I, KCNK3, AREG,
B3GNT3, SYDE1, SIRPA, GRAMD1B, TRIML2, MYLK, GLI1, ZNF469, GPRIN2, STAT4, CLCN4, KRT80, TMEM184A, E2F2, HSPB8, PEAR1, TCOF1, METAP1D, DNAJC17, PDE8B, LRRC37A4P, IFRD2, TRIP6, LTBR, CSGALNACT1,
ZNF827, TMEM92, MVB12B, DLG3, PBX2, CTPS2, HOXB3, SHLD1, SLITRK5, MGLL, FAM204A, TNS3, KAT5, DHRS3, ADCY7, MED12, MYO5C, TRIB3, PKDCC, SH3TC1, HOXB7, ABCC2, EPB41L1, PBX1, MGAT3,
DTX3, NHSL3, DNAJC22, MACROH2A2, BNC2, GCNT3, PPIL1, PAPPA, ANXA8L1, PRDM10, GPRC5C, ZBTB7B, SRC, SBNO2, KLHDC7A, QNG1, PLIN2, FMNL1, GAL3ST1, JADE2, TRIM16L, DNAAF5, PKP3, ZNF688, GSAP,
INAVA, SALL2, EDN2, TRAF5, INTS14, VEGFC, HR, TNS4, PLCH1, DUS2, PPFIBP2, NEXN, TMC5, MYO15B, POLRMT, ALPK2, CTDSP1, TGFB1I1, NR5A2, MTA3, ZHX2, ZNF710, VAV3, EVPL, SCARA3,
HOXA7, ARSI, AC005077.14, PRORP, SHH, SGCE, MMP24, CCDC191, LIF, TIMM21, VANGL2, HAVCR1, TNS2, OTUB2, ZBTB4, CPLX2, USP40, PARP2, TMEM156, EXD2, RTN4RL2, INHBB, PARD3, HOXC6, PAX7,
SEMA3A, CCDC106, KCTD15, NDST1, LRRC41, PHF19, HEXIM2, ZNF579, ARHGEF10L, PLEKHA2, GABRA5, RIN3, DUSP16, C19orf44, SLC9A8, CEP41, KCTD1, DENND2D, INTS3, PPP1R9A, RNF214, LRFN1, ALKBH4, ARHGAP24, APBB1IP,
ARHGAP31, ELFN2, GDF15, USP21, LHX8, ZNF507, CIAO3, SMO, ZNF689, KCNN4, PFAS, RASSF2, SMYD5, CDH1, FYCO1, TET1, RAI1, GLP2R, SMARCAL1, MSL1, RARG, TMEM218, RCC1L, ZNF618, ATOH8,
EDN1, FBLIM1, PRDM5, NFIC, DDR1, PRICKLE2, MAST4, CCDC9B, ERLN, MR1, SYNPO, RASSF9, TRAF3IP2, NRG1, SULT2B1, ZNF532, TGFB2, PDE4B, ZNF219, LRFN4, MMACHC, DBNDD2, NUP205, RUNX3, SLC25A43,
DRD1, KIAA0753, AGPAT3, ZMYND8, SMAD6, KAT2A, UNC13D, TOMM40L, RAD50, MISP, IFT81, SLC11A2, TANGO6, RIN2, HNF1B, STAT6, HAS2, IGDCC4, DEDD, C11orf86, RAD51D, TBKBP1, CASKIN2, ALX4, CC2D2A
